Organism: Homo sapiens
Source: Enrichr library LINCS L1000 Chem Pert
Set type: genes differentially expressed after treatment with a drug or compound
Resource: https://clue.io/

Up-regulated or higher (39):
AK2, ARHGAP33, ARHGAP35, AURKA, BCLAF1, BSPRY, BTF3P11, C11orf71, C6, CCDC59, CCR9, CD44, CDC45, CDH10, CDK6, CHD8, CIAPIN1, CTSE, DTNA, EN1, FOXC2, HAVCR1, IGHM, IL16, ITGB5,
KRT10, LAP3, NPRL3, NPTN, NR0B1, NR0B2, NXT1, PKLR, PRCP, PTPN21, TM4SF1, UTP14A, ZNF586, ZW10

Down-regulated or lower (63):
ABCA5, ADCY9, AGPAT4, ALDH7A1, ALX3, AMPD3, ANK2, ARL4C, ATP6V1C1, ATXN7L1, BCR, BEX4, BIN3, CACYBP, CAMK2B, CCHCR1, CCKAR, CD55, CDT1, CELF2, CENPE, CPS1, CPS1-IT1, CRB1, CRBN,
CRCT1, CREB1, CUL4A, CUL4B, CUL9, CYP2E1, DAP, DIAPH1, DTX2, EXO5, FAM114A2, FCAR, FLNA, FLT1, HERC2P3, HLA-DMB, IGFBP1, INF2, ING1, INPP5B, ITCH, LYRM9, MAMLD1, MAPKBP1, MOG,
NPAS2, NTRK2, OXSM, P2RY13, PSMG1, RFX5, SFN, STAMBP, STEAP1B, TAF6, TIMM17B, TMCO1, TP53BP2

Gene list: CPC013 A375 6H-bg fa 0953-10.0
